Gene list: GSE180321 0 V 1 IMPERATORIN HUMAN
Species: Homo sapiens
Database: Enrichr library RummaGEO DrugPerturbations 2025
Study: GSE180321
Set type: genes differentially expressed after treatment with a drug or compound
Resource: https://rummageo.com/

Up-regulated or higher (1417):
RAC2, NEK9, FAM171B, PLPP1, RHOF, IDUA, PBXIP1, CCDC92, WDR25, VAT1, ATP6V1H, ID2, MBD6, KLHDC2, RNF150, FAM89B, GFPT2, DOK5, FNDC1, NDE1, SLC43A2, ATXN1, SMURF1, ENTREP1, TMEM43,
IER5L, PEDS1, SPHK1, PAG1, CCM2, RUSC2, AKR1C3, TP53I3, ZBED3, GCLC, WHRN, ZSWIM8, INPP4A, IL4R, ROGDI, ALX4, LMO1, AZIN2, NECAB3, CLBA1, ISY1-RAB43, PNPLA6, VPS26B, C6orf89, CFAP58,
SNPH, IP6K2, FXYD5, IL1R1, CARD16, TEAD3, ID1, LRRC8D, MAN2A2, ATG7, NIT1, LRG1, NNMT, SH2B2, HIP1R, RNF19B, CLTCL1, RPL36A-HNRNPH2, CDK2AP2, ARNT2, FERMT3, PIGQ, CRTC1, NUMB, BMERB1,
UBL3, ACYP2, IFT74, RTN4, UBXN6, INKA2, BEGAIN, UBE2B, ELMOD1, NTN1, TMEM128, ZNF418, DOK7, GDE1, PRKN, TMEM175, ACVR1, GFI1, SCGB2B2, FOS, CDK13, RASL12, PCDHB16, NUMBL, ADGRB2,
H1-0, FECH, NR4A1, ORAI3, SYF2, RXRB, ZNF862, GRK2, RELB, ATP5IF1, NUTM2D, IRF7, RNF10, MYCL, TMTC1, SYS1, FBXO7, WFS1, ZBTB48, ABCD1, LRP12, PRNP, KREMEN1, CD59, FAM177A1,
SMIM10L1, RSPH3, TGFBR2, CYP2W1, CASZ1, EPB41L1, RASA4B, NGFR, SDK2, CCDC42, HHIPL2, H1-10, HECTD4, TMEM164, TRIM3, PRKD2, PRDX5, PTPRE, CABLES2, DCAF5, TICAM1, GID8, FHOD1, SDSL, ABCB8,
DLX2, ZBTB46, GMNN, CLDND1, SERTAD1, C2orf81, CD55, CARD19, TGFB1, SVEP1, RHBDF1, CCNB1IP1, VARS2, ISCU, PLK3, A1BG, AQP3, STIM2, EDEM2, MTHFD2, CRIP2, GMPR, POM121, OS9, NEO1,
TCAIM, ARFGAP1, PCYOX1L, NAA60, GNAZ, KCNAB2, EMID1, VMP1, LARP6, ASPHD1, SLC7A5, PTGR1, SLC25A6, SPEF2, UBE2L6, SLC29A3, DUSP11, LMO4, FKRP, N4BP3, COG6, AMN1, IL4, RCAN2, DNAJB9,
SUSD4, SMIM43, GABBR1, BMP7, TINF2, L3HYPDH, EPHX1, EEIG1, RNF103, SMPD1, PTPN3, WDTC1, ZNF446, RORB, ATP6AP1, PLA2G4B, IL27RA, CYP2R1, MT2A, CIBAR1, HLCS, KLF13, PLXNA3, COQ6, FAM222A,
TRAPPC11, DUSP5, RFPL2, UXS1, ADAM23, STX3, NQO2, DELE1, NCDN, POPDC3, SEC13, SRCIN1, LIF, TMEM127, ATOSB, GLYAT, POM121C, NDST2, VPS37A, CHGB, TERF2IP, CNEP1R1, IPO13, ACOT13, RTCA,
TRIM68, PPP1R11, AKNA, GCH1, MTRF1, SAXO4, PLXNB2, LENG8, KCTD15, CABP7, ANKRD11, SLC7A1, UBE3B, CUL7, ZSCAN9, IL11, BBS12, CSNK1D, TM2D1, GLS2, TSPYL2, WBP1L, HDAC4, PIGT, MT1E,
ECE1, DENND2C, KLF10, PLD2, HDHD2, MAMLD1, ADPGK, SLIT3, SEPTIN1, KIFAP3, GSTZ1, DLG5, PTK2B, TTC39B, HIGD2A, TAF9, MYPOP, RETREG3, MERTK, SGSM3, ZFPM1, CACNA1G, VSIG2, PGPEP1, PTPRN,
ACADVL, FAM234A, SEC14L2, CD99L2, IFT122, MOCOS, PLPP5, PXDN, FMC1-LUC7L2, TNK2, MAPT, GNG11, SLC12A5, CAPN7, MMAB, HID1, PLIN3, KHNYN, HLA-A, RNASEK, SPCS1, FHL2, NATD1, LIMD2, ITGA7,
PCDH1, VSIR, PRCC, BMP4, SNAI2, CHMP4C, KIF1A, HAX1, MRAS, COL9A2, PER1, ETHE1, GNG5, CCM2L, ARAP3, TM9SF4, RAB13, UBQLN4, FBXO8, IER3, ORAI2, CHAC1, IFRD1, IRF2BP1, WNT7B,
PHYKPL, ABCD4, CTSA, TMEM134, SESN2, MRNIP, PHF1, ELFN2, IGSF8, DEDD, ZNF251, NDEL1, GOLT1A, HLA-B, P3H4, ADGRB1, DUSP6, SUN2, ATP13A2, SP2, DLX1, GBA2, CYS1, CERCAM, ELFN1,
MPV17, ATG10, MRPS6, PYGO2, CD81, FBXL20, SLC20A1, CDIPT, CDH23, STIMATE, TRIM41, PTPN5, SPIN2A, SBF1, RETREG2, ERBB2, LANCL3, PRPSAP2, C12orf57, ELAPOR2, NKIRAS2, JPH3, PLEKHM1, C2orf42, PAPSS1,
PPP1R12C, ATP6V0C, ARMC7, RGS17, ATG2A, PHKA1, ACTA2, UXT, SMIM19, SPPL2A, TUBA1A, FXR2, SEC61A2, YIPF1, NDUFS4, MGAT4B, ZBTB5, KATNIP, SLC12A8, GSTM3, MXD4, HMGCL, CSRNP2, TMEM255B, DYNLT2B,
POLD4, MAGED2, UBL4A, IBA57, CYB5D2, POTEB3, SUGT1, CEBPB, SIRAL2, RING1, LZTR1, IL17RA, PHC2, PYGB, STK17B, CHST8, TOP1, MFGE8, CCDC71L, ZFYVE1, FGFR3, KLC3, KSR1, PHLDA1, FAM50A,
STX16, PCCB, DISP1, PLEKHG2, UNC119, SCARB2, SLC9A1, OSGIN2, GRIK5, KLF12, PDLIM4, P2RX4, TCTN1, SPOCD1, CMC4, KLHL25, RPS28, ZXDC, TPBG, RBM45, CLSTN3, RPLP2, GOLGA7, SERTAD3, OGFOD3,
SH3RF3, CEP164, GTPBP2, SNED1, EMP1, EXOC7, EGR2, MARCHF8, MAPKAPK2, TGIF1, OR10A2, ELMOD3, EDARADD, FBXO32, SSH3, LIN37, DVL3, SSBP3, IDH1, KNDC1, ZNF213, SIAH1, WIPI2, TNFRSF13C, ADRA1B,
TRIM38, STXBP1, CCDC126, CCDC28A, CRAT, TMEM150C, CTNS, ABCC3, DRAM1, ADM2, GPR153, CREB3L1, SLC25A25, ATP5F1E, CDKN2D, DCBLD2, SKI, CASP4, KRTAP11-1, FAM53B, RAB37, GOLGA8B, SRXN1, RPS6, CROCC,
ABCB1, GPRC5C, PNMA1, COMMD6, CD82, POFUT2, RDH10, SMIM14, ACCS, COX17, ARMC9, ZRANB1, ARHGEF6, SPATA20, TCEA2, DRAXIN, GYG2, ADCK1, THNSL2, TRPV4, SLC3A2, CASP9, DNAJB2, TMEM87B, PPP1R13B,
FHIP1B, DIABLO, RNF215, KCTD13, WTIP, PLA2G15, ARHGAP40, UBALD2, GPER1, NLRX1, ILRUN, LHX1, BACC1, PHGDH, MAGED1, VGF, LRRC28, SLC16A3, PDE6D, CDK5R2, TGFBR3L, LHPP, GRIPAP1, PMM1, BMP6,
DMPK, SPPL3, MID1IP1, HTATIP2, GRN, ATP1A3, TESK1, KCMF1, PI4K2A, CTBS, ITM2B, LPCAT1, ARL2BP, TMED4, BGN, SPRED2, MEGF8, CRELD1, ANKRA2, RNPEPL1, PHLDA2, RPS23, WDR41, RPS6KA5, NFE2L2,
SLC16A6, AGA, SLC27A3, PARP12, SMOC1, PITX2, RAPGEFL1, HGSNAT, AARS1, SNN, SLC25A5, HS3ST3A1, RNF141, WLS, TCEA1, GPCPD1, GOLGA2, MORC4, LURAP1L, GDI1, TTC9, CRIPT, ACOT8, RNF187, RFLNB,
SLC16A5, PYROXD1, S100A11, G0S2, COMMD1, DAB2IP, ABCA3, CADPS, RUNX3, RNASEH2A, LRRC41, ISL2, BCDIN3D, CFAP36, AGAP2, BBS4, LASP1, KDM4A, MAP3K11, LMX1B, WDR45, SDC3, RAB5B, TRIM8, GSN,
IKBKG, ZNF517, ITPRIP, CSNK2B, TTC28, KIAA0930, RAB4B, ZNF276, DUSP2, ENTREP2, ARHGEF40, SLC22A17, FBXL17, DZIP1, ARHGAP24, SH3BP5, TMEM169, GATA4, ZNF319, PCDHGC3, CDPF1, SARAF, FBXW4, SMIM3, MGRN1,
RSPO4, NTSR1, PMEPA1, PDCD4, ZNF83, SRFBP1, INPP1, PTPN18, YIPF3, MED8, FTH1, BCAS4, CTSL, RPS12, ARHGEF2, SLC27A1, CELSR3, TIMP1, ANKH, FGD1, CLU, NXPH4, SELENOM, RTN1, NALF1,
EIF4A1, NDUFC1, DNAJC4, ENTPD6, TRIM62, CRY2, EIF1, ZNF687, WWTR1, CCNA1, ALDH5A1, EIF4E2, RUSF1, ALDH1L2, GPR50, CAPN5, POMT1, ZNF362, SARS1, NAB2, SESN3, JOSD2, BTN2A2, REXO1, BBLN,
SYP, CXCL3, RNF130, HAGH, GPR137B, MMP15, TUBG2, CYB561D1, LTB4R, CBY3, JHY, TMCC2, EPN2, MAPRE3, NFKBIL1, NINJ1, TAPBPL, SRPX2, VPS33B, MFSD8, BRD2, UGDH, PNPLA8, BHMT2, YARS1,
GDPD1, NOL4L, CHPF, GABARAPL2, YJEFN3, WBP2, CCNDBP1, KCTD21, ALAS1, EGFL7, SHC4, PIP5K1B, GRIN3B, LRRC37A3, CDC42BPB, SYT12, DCSTAMP, ITFG1, ZFAND3, SH3BGRL3, P4HTM, AHCYL1, ARL8A, PHYH, ALDH2,
FCHSD1, ENDOV, TUBE1, CRACDL, PPM1M, SYVN1, GSR, TMEM267, SULF1, SPATA7, TNNC1, CCS, CYP2S1, TACC2, PANX2, ZMYM5, SPX, TMEM47, ODAD3, ATXN2L, SUPT7L, RBM47, DYNLRB1, SFTPA2, KLHL29,
URGCP, EMX1, PLD3, SYNE1, RNASEL, SREBF1, ZER1, SMAD7, MICALL2, APLP1, PORCN, RXRA, ATP11A, MCCD1, USP11, OSTM1, ZDHHC24, NCKAP5L, SPMIP4, PRSS3, IFT43, MAP2K4, ALOX12B, ANXA10, ABCB6,
SNAP47, PNRC1, CITED1, MAST3, GCC1, DNASE2, ARRB1, PIM3, VPS16, PLEKHA4, ABHD15, TNFRSF1A, KIAA0513, POLR3E, ICA1, RSRP1, PROSER3, CHRM4, VAV3, CIB1, SLC6A8, NRSN2, IER2, DLGAP4, SIRT3,
RAB43, SLC35A1, UBALD1, TNFRSF8, USP22, GOLPH3, SNX10, ROBO1, TBC1D10A, SRGAP2, LRRC75B, SV2A, TECPR1, TBC1D20, ZNF254, RTL8A, FZD7, LRFN5, S100A6, DUSP14, TRAF4, ITPKA, MCRIP1, PDGFD, DHRS2,
CXXC5, TMX4, GGA1, FBXL7, MAP2K3, ATOSA, H3-3B, TRPM4, PSEN1, IRF2BPL, MIDN, ACE, TJAP1, ZFAND5, GRAMD1B, PPFIA1, ANKRD13D, PLPPR2, NHSL3, NQO1, ANKRD52, RUNDC3A, RMC1, JAG2, IGF2,
NCOA7, EEF1A1, APBA3, RAB11FIP3, RUBCNL, LGMN, KCNJ14, TTC31, FLRT2, SERPINB8, KY, TOLLIP, ANGEL1, DUSP15, GATA2, SPACA9, CBX7, ATP6V1E1, OLIG2, CTSD, BLVRB, RNF208, XBP1, INTS7, SPSB3,
EHBP1L1, KCNK13, SLC1A5, MLLT11, MTMR9, SH2B3, FAM219B, CRTC3, KDELR1, LRWD1, DGKQ, NACAD, ATN1, GDF15, EEF2, PCED1A, TMEM121B, RPAIN, PHC1, HERPUD1, H6PD, PRAF2, GSK3A, TIGD6, SGPL1,
GARS1, TRIM45, SLFN5, ZNF503, BMP8B, SLC16A8, GIGYF1, RUNDC3B, ELMO2, TMEM200A, UPP1, TMEM108, AP5B1, MAP1LC3B, WARS1, NAPG, SYAP1, FGFRL1, ARHGAP44, FBRS, DACT3, KANK2, LRCH4, TNFAIP6, SLC41A2,
ACSF2, SCCPDH, SLC25A37, BICDL1, SLC9A5, ERLEC1, RIMS3, TUBB3, GRINA, ELMO1, DDIT4, NECAB2, RALGPS1, PRR14, NDFIP2, SLC30A4, VASH1, DNAJC6, TEPSIN, OSGIN1, SNX15, GABRD, CEMIP2, INTS6, TAF12,
ZNF74, NPAS1, GPT2, EML2, NISCH, RPL14, MINDY1, REEP6, SH3BP2, KANSL2, C20orf204, PGM2L1, PHF8, STK40, TCIM, PABIR1, YJU2B, MNT, DNAL4, ARID3B, PMPCB, KCNH8, CLCN3, TMEM39A, TEX22,
PPME1, TMEM63C, ENTPD5, AKAP8L, TTLL3, MID2, ARAF, DDIT3, SLC22A15, CORO2B, RPN2, SELENOS, SCN3B, HADHB, WDR19, RPS8, PIAS3, STAT4, PSMF1, EIF1B, SH3KBP1, GLB1, TLK2, MAP2K5, OSBPL6,
EOLA2, HOXA1, SNAI1, ATP9A, SEZ6L2, TRAM1L1, STK17A, UNC5A, ABHD16A, CALCOCO1, PSAT1, JUND, ARPC1A, RAB40B, STEAP4, ARPC1B, FAM229B, STAM2, DMWD, IFT52, C1RL, FOXP4, ANK2, KIAA1549, CIAO2B,
ARSG, SNRPN, TNRC18, CEP104, RAB2B, TRAPPC9, LIMK1, TMEM8B, HLA-C, LRIF1, COMT, MEGF9, ZDHHC5, ZBTB22, ZFYVE27, KCNK3, S100A13, GNG4, RCBTB2, ST3GAL3, SIPA1L2, TANK, PRKRA, PNPLA2, PPP1R14C,
NAIP, CYTH2, MARS1, EFCAB7, ZNF706, HMOX1, HCN2, GEMIN2, DCTN3, DVL1, PPOX, SLC6A9, RCE1, KIF7, RNF139, DMAP1, MC1R, MAP1S, PPDPF, PNMA8A, NT5E, TMEM179B, CTDSP2, FBXO10, HSD3B2,
SLC67A1, ACTR1A, ACSS3, PCSK7, PHTF1, GPAT3, SLC35G2, GSKIP, MINPP1, FTL, FARP2, CCZ1B, UNC5B, CSPG4, TSC22D1, ATF4, TLCD2, NUCB1, TYK2, CELF5, PRICKLE3, CREBBP, DNAJB12, SIPA1, BCAS3,
SSTR3, ANKS1B, ASS1, ZFP36, ATP10D, TPT1, ZNF496, MAFG, PTPN4, KDM5C, PABPC1L, CNNM4, CD58, SPRY4, B4GALT3, CCNI, ADIPOR1, TRIB3, QPCT, ATG13, TOM1, MAF1, SQSTM1, PIR, ITM2C,
PHLDB3, MMP1, PDE4B, KIZ, UBTD1, ZNF385A, RNFT1, MEF2D, PTEN, IFITM3, MTMR14, MIB2, HTRA3, BSDC1, SRC, ITPKC, R3HDM4, FAM229A, PAX2, SLCO3A1, ST3GAL2, NBDY, CCPG1, CXCL16, SIN3B,
TMEM268, THSD4, IDS, TMEM254, NFKBIE, SPRY2, AHCYL2, FLYWCH1, CNOT12, SYN2, TTYH3, LGALS3, TBC1D17, WIPI1, SMAD9, AKR1C1, NPDC1, SHMT2, RNF135, CCDC127, ADPRM, TSPAN31, CPT2, INHBC, METTL25B,
TECR, ATG4B, SPATA6L, EGR1, PTOV1, SLC13A3, KMT5A, ZNF266, HSF1, DOK4, ARRDC1, CNPPD1, HEMK2, SCPEP1, DNAJC1, SLC1A4, TBX2, SLC35D2, CBX6, NFATC4, DHPS, GNAO1, TMEM185A, KIAA0040, ZC3H12A,
CHRNA9, TMBIM6, LOC102724560, VPS9D1, F2RL1, BAIAP2, TUSC3, IER5, SEMA4F, COQ4, RPL28, MKNK2, JUP, GPC1, TM6SF1, ANAPC16, GPAT4, TRNP1, RANBP9, TBC1D22B, ZNF865, RPS4X, C12orf71, HOXD8, DCAKD,
CNIH1, SLC25A14, SH3BP1, PLPP6, PHETA1, RAB39B, MYG1, MEIS3, CSRNP1, PPIP5K1, TUBB2A, CCNO, ZCCHC24, ZNF696, TBC1D7, MLPH, SPATA2L, OPRL1, HPCAL1, KIAA0319L, TUSC1, CARS1, USP20, CELSR1, RNF123,
MZT2A, UCHL1, REEP2, MSX1, TRIM67, LMOD1, PHLDA3, BACE1, OTUD5, CIRBP, LTK, CCDC74B, HYAL3, PINK1, GSTM4, PIK3R3, NKX6-1, BAMBI, NFKB2, TMEM120B, TTC8, PPP1R10, ATP5MC2, FYRD1, OCEL1,
RTN2, TXNRD1, STX1A, FURIN, NFE2L1, B4GALNT1, NOVA1, GRAMD4, RAPGEF1, ZNF469, MARVELD1, MFAP2, LMO2, LYRM9, TMEM179, APCDD1, ERP29, PCK2, SPRED3, ETV5, PLRG1, ARC, LRP10, ACSS2, MBTPS1,
VPS37C, GPR108, SEL1L3, MBD1, EP300, SLC9D1, BAHD1, ACBD7, SH3TC1, ERFE, WBP1, ZFP64, TMEM184B, ZDHHC1, PCDH7, AXIN1, AAMDC, SLC7A11, ARHGEF26, RAB12, FMNL3, TFPI2, SHC2, C2CD2L, MAPK8IP1,
CAMTA2, MAU2, TMEM53, TRIM16, FBXW9, INPP5A, ZNF554, LMNB2, NOTCH3, PRX, MORN4, TPPP, REEP3, DHRSX, BICD1, SLC35E2B, CLIP2, CEP170B, MDFIC, MKRN2, IFNGR1, SUN3, ARMC5, ASNS, ARB2A,
DYRK4, TINCR, KIF3B, HES7, RAD23A, SEMA4C, HEMK1, HPCAL4, VAMP2, ZSCAN26, MAN2B1, MMP24, PTMS, UNC13D, ZNF627, TAPBP, CALCB

Down-regulated or lower (1626):
KRT75, SLC28A3, OXSR1, CDK2, TGFBR3, TCEAL6, FOXD1, ARHGEF28, ACSL4, COL5A2, NIPAL1, PTPRG, FAM111B, SORD, BRIX1, CAPRIN1, PPIB, OXCT1, CPSF2, ANLN, MTHFD1, HYCC1, CXADR, WNT2B, ALMS1,
NSUN2, TMEM218, SLC8A1, ZNF121, GREM1, ASXL2, PRTG, RBL1, YWHAE, MPP4, CCNYL1, EFNB1, ESPL1, GPN1, ZBTB2, MDM2, FLG, GANC, SMURF2, UBASH3B, DHX15, TRERF1, YWHAB, ILDR2, NPPB,
TMA16, GRIA2, RFC2, RRM1, PM20D2, KLHDC8A, ILF2, WARS2, HIVEP3, BRIP1, GDI2, RHOXF2, PCDH17, RAN, BNC2, EP400, MCAM, NAA15, COL17A1, LOXL2, CLCNKB, TIMM8A, SAAL1, DDAH1, DNAH5,
PLXNA2, PPARGC1B, SERINC2, HSD17B7, GTF3C6, EYA3, FKBP5, ATPAF1, PABIR2, NAT10, ATP5PO, LRRK1, PLAC8, TMC7, KLHL18, PSRC1, ARHGAP29, LARP4B, PHACTR2, CAVIN1, NEMP1, PRSS23, ZNF185, ZHX3, MSH5,
ALDH1B1, THBS1, CRKL, SLC22A8, USP37, SLC10A4, MND1, SNAP23, CAMKV, CHML, UGT1A6, SCD, TOR1AIP2, PPIL1, DMBX1, GRSF1, C1QTNF1, ANPEP, PLP1, OPHN1, FRMD6, SCML1, SMG7, CMTM7, NEMP2,
PLD6, UBAP2L, MB21D2, NEUROD6, RFT1, FAT1, EXO1, ZNF512, SIN3A, NUP54, MTMR1, SNRPD2, PRKCE, POU2F3, U2AF1, NUAK1, ZFP1, TTC27, HSD17B2, LYAR, CDC42EP3, SOAT1, CSF1, FLII, ANKRD28,
MRPS30, ASCC3, NRG1, AIG1, SEC11A, DLC1, MEIOC, RABL3, NOL11, TTF2, INO80D, RBMS3, ARHGAP23, STT3A, H3C7, MCU, RRAS2, GGA2, ANXA5, ESCO2, FNIP2, NCK1, PIAS1, FBL, CIAO2A,
RAD51, ZNF652, CES1, GPX8, DPYSL5, DPF3, GNL2, ARSJ, RFC5, IL7R, TACC1, SIMC1, ALDH18A1, AKAP13, GINS3, SCNN1B, TCF15, MACF1, EIF3B, HNRNPL, CTXND2, PRP4K, KLF6, WSB2, PRR5L,
SCN8A, CCDC88C, MRPS18B, KANK1, FAM167A, YWHAH, PPA1, DAB2, TPM4, TRIM5, SHCBP1, TPST1, PRPF8, SAFB, CALML4, CDK2AP1, B3GALT5, HTR1F, DIAPH1, RAP1GAP2, USP39, BUD13, RBBP8, GTF3C4, PTCHD1,
PSMD1, NAP1L4, EPHB1, NCAPH, E2F8, UAP1, ADAMTS6, DBNDD2, MCM8, EIF1AX, GNG12, WDR36, RANBP1, PRPF38B, UTP20, MICAL3, ADGRG4, CHST4, MACROH2A1, ZNF551, ANO4, ATP1B1, TINAG, PDLIM2, NUCKS1,
SLC29A1, GLO1, TOMM5, HEXB, CCT4, CDHR3, OCLN, ARPC2, EIF2AK4, EED, NDUFB3, CDC123, KCNH8, TXNIP, WDR76, CDCA5, IFFO2, ARPIN-AP3S2, FASTKD3, RPL36AL, HNRNPU, CD83, ATP5PF, MCM7, MTREX,
EIF2S1, CPA4, DCAF4, ANXA8L1, MAP1LC3A, SERPINE1, KRTAP4-8, CA1, RPL7L1, TRRAP, PUM3, CA2, SLFN13, HCFC1R1, CIITA, SLITRK1, ALDH1A2, LOC100996750, CELF2, MLH1, ABL2, CCDC80, LTV1, GOSR2, STON2,
TRPV2, TLN2, DNAJC2, CHD3, NOM1, PRKAG2, CTAGE1, SDHD, DHX9, POLR3A, OR6C4, C1orf21, GTF3A, MRPS35, CCNC, REXO5, CANX, FAR2, ACLY, ATP5PB, HEG1, WASHC2A, PCNX4, HSPA4, PIK3AP1,
TENM2, SH3BP4, XDH, NUDCD1, TRABD2A, SLC12A1, DIS3L, SLFN12, USP2, PPP1R1A, CDK6, SEC14L1, NDC1, OR8D1, SNX5, RGS4, CBX5, VDAC3, ADH5, ADD2, MINDY2, HOXB4, MTOR, CCR7, TAGLN2,
MGST1, MTR, DPEP2, MOK, IGF2BP2, UBP1, SCO1, TFDP1, LSM5, ACTN1, CPVL, NOTCH2NLB, ZBTB33, UBE2L3, CYB5R4, TNS1, SACK1D, CTSC, PIGK, HNRNPA2B1, SYT16, GRM5, MKI67, FAM111A, PGM2,
CYP2A6, LZTS1, ZZZ3, CEP15, TYMS, GEMIN6, SAFB2, CAMK4, TRIO, SUV39H2, EXOSC3, TNS3, SUPT16H, ARHGAP18, NKRF, C8A, HNRNPA3, ZNF354C, JRK, AGTR1, MTCH2, TTI1, TAF15, MRPL35, RRP1B,
DNAJC8, BAZ1B, H2BC14, DCAF16, PTPN14, SEPTIN11, KHDRBS1, PAWR, BAZ1A, PITRM1, CBX3, TFAP4, NUDC, IL33R, FOSL1, CHAF1A, TMPRSS4, SYNC, TGM4, BUB3, SLC1A3, SORT1, SART3, WNT5B, NOG,
HSP90AB1, CNBP, VCAN, BARD1, ANKEF1, C20orf141, MITD1, ANXA3, ZBED11, BZW2, SLC39A8, SHISA6, TMEM40, TGIF2, POLE2, ZNF22, PTX3, SCHIP1, DNAAF5, TFB2M, CDCA7L, SFPQ, SLC11A2, PTPN11, INO80,
MCCC2, SRP9, FST, CDC25A, CXCL1, PTPN22, M6PR, ASPH, SLC7A2, MSN, IPO9, SDC1, MELK, ATP1B3, AQP2, JPT2, NRK, IGFBPL1, SPCS3, IL24, FILIP1L, SOAT2, JUN, DDX55, SERPING1,
NCF2, ANTXR2, RAD54L, SLC24A4, TSPAN14, KRT81, CSF3, PAXIP1, CDK12, IRAK3, EIF4G1, GCDH, CLSPN, MAD2L1, EGFR, TCF19, AMIGO2, ZNF106, ANP32E, ORC3, NT5DC3, CABLES1, AADAT, POLE, EFEMP1,
AGPS, SNRPD3, DDX47, ANKRD27, CD9, ZWILCH, ARHGAP11A, SFXN2, FAM81A, ASIC1, PALS1, PBK, MAP3K9, LBR, C3, PCNA, LMO7, PDLIM1, HNRNPF, GLRX5, RHOB, MIX23, SRSF7, WDR3, KLF17,
PRR11, FEN1, PROSER2, API5, CDCA2, TRAM2, SFRP1, LOXL3, SHMT1, DR1, BDNF, GRB14, SRRT, CENPU, FTSJ3, CHEK1, CALD1, PPP4R1, SPDYE6, ERCC6L, TMEM97, TOMM70, MAX, HOOK2, FAM107A,
TSLIG3B, LYRM7, AFG2A, MYO10, TSPAN2, ATL3, USP33, CHD6, FARSB, ATP5F1B, SNU13, PGAP1, GSPT1, MRPL42, TCP1, CACNG3, MYO5B, CYBRD1, MDC1, IWS1, ANXA1, UNG, KCNA1, ARHGAP10, S1PR1,
SEPTIN7, DKC1, HDGF, RAPGEF5, TOPBP1, ZNF114, NUDT3, RBM15, MED12, RAMP2, CEP170, SF3A1, CSE1L, EFCAB10, TBC1D4, MPP3, RFC3, CXCL12, PROM1, HERC2, STARD7, STIL, TXNRD2, BIRC6, ALDH1A3,
AKAP1, PNN, PLS3, CTBP2, TRMT5, PTRH2, MCM6, MYC, TXN2, TBC1D14, SFXN1, PRKCH, BLTP2, SWAP70, SERBP1, BRCC3, KLF2, PRKDC, SRSF1, DNMT1, GPR161, ZNF649, HHIP, YTHDC2, RFWD3,
TAGLN, REXO2, RIMKLB, DDX56, DDX20, HNRNPM, HDAC2, XYLB, TM4SF1, RCC1, CDC45, UGCG, UPP2, LY6K, AK4, EDN1, LPXN, DKK3, LCLAT1, KAT5, TMEM33, ADAMTS1, RBMS2, GYG1, GLI3,
GNB4, HSPA5, MYCBP2, IL17RB, PABPC4, KNSTRN, EEF2K, HID1, PRDM8, TMEM170B, SLC25A15, SLC25A41, NPR2, DDX24, BMS1, FGF5, MYH16, NR2F2, CCN2, DTL, BMAL2, DPY19L2, CUTC, ADSS2, SMG1,
PPM1G, CENPV, URB1, GINS1, PREX1, ADAR, SKA3, EPCAM, VCL, TNIP1, UTRN, SLC25A32, SMAD2, NECAP1, PAICS, CCT6A, PRXL2A, NUP205, YLPM1, ESX1, TUBB, TCERG1, FANCI, VIRMA, NASP,
HNRNPD, BRCA1, SRPK1, SENP1, ELOVL2, SLMAP, BCLAF1, DHX8, GASK1A, PSTPIP2, TIMCC, ARF4, HMGB3, IGFBP5, HDAC1, STEAP1, CNOT7, ASAP1, TPM3, CPAP, DDX18, FSTL1, ACIN1, MANSC1, INAFM2,
MPHOSPH9, GSTA1, NIP7, COASY, NCKAP1L, DDX1, PKP2, NSD2, ANKRD1, HELLS, CCDC144A, ANKRD18B, GEMIN4, GOT2, IDE, CDH4, FBXO5, BCL2L1, RNASEH1, AFG3L2, BLK, IKZF3, ECT2, GPM6A, ALDOC,
GTPBP4, PGAM4, RNF144B, RPF2, TBX20, CLMP, PPP2CA, APLN, MMP12, SRGAP1, AK5, SERTAD4, AFAP1L1, MRPL3, KISS1, PTBP3, SAMD4A, FRMD4A, RAI14, ZDHHC20, SIX1, DKK1, TBL1XR1, ANTXR1, DLGAP3,
PCK1, HASPIN, CPNE6, IQGAP1, PCGF6, CENPL, TASOR2, PDHA1, ZNF462, CCDC150, RAD23B, BIN2, USH1C, IL12A, PRDM10, DLGAP5, NLN, PRKAR2A, SCMH1, NUP37, UBE2E1, UBE2G1, TOR1AIP1, HDAC9, REPIN1,
TNN, CAPN2, SELENOT, HPN, WDCP, CDH2, PSME3, CACNB4, PWWP2A, GRID1, LRR1, ZMYND8, KIF23, SH2D4A, ZBTB24, MRPS27, DNER, KLF4, MCM3, LMNB1, NUAK2, EIF4EBP2, FIGNL1, TFAM, TNFRSF10A,
PA2G4, ACO1, SYNCRIP, CNTNAP2, STARD13, STK26, PHLPP1, NPM1, CEP63, CLMB, XRCC2, ALCAM, CTNNAL1, PNO1, CEP192, HSP90B1, MDN1, LIN52, HSD17B6, KPNB1, PEX2, ODAD2, APOBEC3C, PHF5A, ENC1,
PPP2R5E, XRCC5, PLCXD2, FSTL3, SYDE1, ARL6IP6, CORO1C, DOCK5, CIP2A, YWHAQ, DERA, ROBO4, POLD3, MCFD2, STT3B, UBA2, UQCRC2, TSLIG3A, SET, TRIM71, ZFHX4, HOXB3, CD44, KRTAP2-3, NAA50,
NFX1, CKAP2L, UXT, WWC1, SETD2, DNAJC17, SH2D5, FAM133B, DDX50, HNRNPC, TSR1, CRIM1, FERMT1, VOPP1, EMP3, EPB41L4B, DPYD, SELENOF, BLM, GLRX3, NUP107, LAS1L, PRPS1L1, INPP4B, NABP1,
DCLRE1B, TPM1, SRSF2, NUP98, POLR3G, BTNL9, COL13A1, AGPAT5, PTGR3, TNFSF18, CDC7, RIN2, SREBF2, PSPC1, URB2, USP7, OAS3, GLTP, RUNX2, DDX46, MED20, RARS1, KRTAP4-11, F3, CHURC1,
NBPF19, GAR1, MBNL1, ARHGEF18, TIMP3, PSMC3IP, POGLUT3, CCT5, RBM14-RBM4, TINAGL1, LLPH, PTPRZ1, HERC1, SON, ACAA2, PABPC1L2A, CHD8, MIMS1, SOCS5, COX7A1, USP14, MAK16, GHR, DOCK4, SHISAL2B,
RBBP4, SPAG5, KIRREL1, SLC43A3, UTP15, PSMC6, ITGBL1, XRCC6, CLCN4, MICOS10, TICRR, TCFL5, NUP155, LYPD1, SRSF3, MAPKAP1, NCAPD2, UBE4A, HPSE, NNT, HNRNPH2, CNN3, PFN2, ZWINT, CNOT9,
FASTKD2, PNPO, TMED2, HMGCS1, PRXL2C, PEX3, TPX2, CFLAR, ANXA2, NPAS2, TUB, SLC16A1, FANCD2, CEP55, TET1, THRAP3, VGLL3, PTTG1, TGM2, CAP1, UTP25, RUVBL1, DDX39B, STMN1, NFE2L3,
VDAC1, LDHA, PRIM1, ERVMER34-1, G3BP1, LIMA1, TAF5L, ETF1, DDX23, EWSR1, GULP1, JPH2, CBX1, ELAC2, CCNA2, ELOVL6, FABP5, MMACHC, HIGD1A, HNRNPR, LAPTM4B, ORC6, ILK, INPP5D, KIF4A,
RBM28, GMPS, FLNC, ZFR, POLR1B, HMGB2, HECA, KANSL1, KIT, PTMA, TMEM123, ARHGAP22, RBM24, C1GALT1, GTF2H1, CLDN14, PFAS, ANAPC13, AK8, ETS2, ATAD2, PDZD2, COLEC12, CYCS, MTMR4,
GBP6, BECN1, GMEB2, ATP5F1A, SVIP, GPR176, CCNH, PEAR1, CTPS1, POTEF, USP36, ADAMTSL1, TRIP10, PMS2, RPL26L1, LCTL, GNB1, SLC4A4, COL12A1, LDAH, VIPR1, PON1, PGRMC1, TM4SF18, PDPR,
SBNO1, BOD1, SND1, ENOPH1, CLDN11, CCDC85C, NCEH1, GLIPR1, VMA21, SLC24A3, RAD54B, PUS7, HAUS6, COTL1, HJV, GPM6B, NCAPD3, MYLK, DCLRE1A, PAPOLA, ENTPD7, LGR4, TMEM237, PRIM2, TRMT10C,
PHF19, KAT6A, KPNA2, LRRC20, MEST, ZEB2, MGME1, BCL9L, BACE2, HSPD1, UCK2, AHNAK, H2AZ2, TIMM21, EXOSC7, BASP1, PTDSS1, PNPT1, TOP2A, TCOF1, CCL28, WNK4, PLK4, PPRC1, MMS22L,
GEMIN5, DCAF1, VSTM1, CDK14, CCDC15, H4C15, SNCAIP, BUB1B, WDHD1, CCDC93, CDCA7, NUP43, ALPL, TMPO, GABPB2, PYDC1, SOWAHA, AOX1, GGCT, RBMX, FGF1, HNRNPUL1, ZC3HAV1L, ERC2, ZNF326,
POLR1F, INHBB, MYH10, PWP2, WEE1, ISM1, JPH1, SNRPA1, CLIC1, PURB, TUBB6, MCMBP, KNTC1, KRT80, WNT7A, LRPPRC, TRIP6, MPG, ESD, UMOD, CPT1A, PBRM1, PARP1, CHD7, AOPEP,
GINS2, UHRF1, CKAP5, ZIC2, KIF20A, NUP153, ZNF367, NTM, TOMM20, GDNF, CEBPZ, POLR1G, SLC25A2, LARS2, RBMS1, CNTNAP3, IVL, SEPTIN2, CNRIP1, CTNNB1, CIPC, AXL, AJUBA, PDLIM5, MAT1A,
RAD51AP1, SLC7A6, E2F2, ERG28, DOCK9, MRPL30, IL1RAPL2, RGMB, GNL3, TAF4B, SCUBE3, BZW1, PRR13, THAP12, HSPE1, CYB5B, GPRC5A, CALM2, MGA, DDX52, C8orf33, MYB, RBM12, AK2, PCDHA5,
PTPRF, RBM12B, PAK1IP1, IPO5, TEAD4, FAM120A, APOBEC3B, SRSF10, SLC25A24, FASTKD5, CHCHD3, BCL2L11, TARDBP, PEG10, FAM171A1, CMIP, LPP, SMARCAL1, EFTUD2, CYRIB, PSMA6, NCAPG2, PRPF4, GART, DNAJC5,
NOL9, MSRB3, WASHC2C, C12orf75, PPP1R8, PROK2, FRMD5, KNOP1, HSPA9, SLC34A1, MOB1B, ITPR2, UBE2J1, SSR3, DYNC1H1, PLEKHA7, NTN4, SHISA3, LEKR1, FANCA, BRD9, FGD6, ATAT1, MIOS, AQP4,
NUP188, DBF4, HMGB1, PSMA4, EHD4, EIF4H, TSPAN1, NAV1, SLC39A10, RASSF3, EXOSC9, FMNL3, KPNA3, CHL1, PHLDB2, SLBP, B3GALNT2, ATP8B1, CLNS1A, FIRRM, BCCIP, ANKRD33B, TIMM17A, NRDC, C4orf46,
ATP1A2, VEPH1, SLC2A1, ZDHHC6, ZFPM2, CHCHD4, DLG1, NCBP1, CDV3, RACGAP1, HHEX, INTS13, MCM4, EVA1A, NEGR1, FAM161A, HOPX, SMN2, WDR4, AIFM1, MSH6, GNL3L, CCT2, SYT6, TMEM248,
FRMD3, NUP93, NAE1, KIF11, PTGES3, CGAS, FDFT1, ENAH, TEX10, MRPS22, TWNK, ADNP, ADRB2, PIK3R4, KIAA1755, DGKH, SNRPE, RBM44, NIPAL4, EBPL, PALM2AKAP2, MN1, GBP5, ACOX2, MYEOV,
DBI, COA7, SYDE2, SSRP1, TOX4, IPO11, POLR1A, BTBD16, NDC80, COX15, SF3A3, CCDC9B, HSP90AA1, PCGF5, PPT1, NUDT21, ANXA11, NOP14, LRRC59, RASSF2, NOLC1, ACSS1, METAP1, TRHDE, CHORDC1,
PDE12, RAB3B, KARS1, GAN, FBN2, PLPP4, MBD4, ANGPT2, ABLIM1, EML4, PPIF, XPO5, MRPL47, PRDX3, NMNAT3, RHOA, BORA, TRDMT1, LAYN, LUC7L2, KRT18, HELZ, AMOTL2, TEX2, ERLIN1,
CHCHD7, HSDL2, EIF2B5, PSMD2, EIF4A3, ZNHIT6, NPTX1, SUMO2, PLEKHA2, HCAR1, SSBP1, CAMK2G, MEAK7, RASGRP1, ZNF488, USP13, ERH, DEPDC1B, CDC20, HMGN1, RNF152, POLA1, SNAPC1, TBC1D30, COL1A1,
KIFC1, DDI2, GFM1, SMARCC1, PPARG, KIF18B, FJX1, MYO6, PLAT, CCN3, CAV1, PARL, WDR75, RSU1, PLEKHG3, ARHGDIB, SLC19A1, TDP1, FMNL2, POLK, ANKRD36C, INTS14, RD3, NSA2, NUDT5,
DNA2, ERBIN, QTRT2, PKN2, SNRPB2, CCNB2, HNRNPK, MRPS33, XRN2, SRGN, BNC1, MYOF, NUP88, UTP4, PCLAF, ANAPC1, CGN, INSYN2B, SPC25, THOC6, ADAMTS16, SBDS, MASTL, NT5C3A, KLK11,
RHEB, PLAU, FMO1, ZNF280C, HAUS2, GNPDA1, ECM2, NBPF20, SLC20A2, LIN9, TSEN15, DIS3, PCIF1, PRTFDC1, KRTAP4-12, GRPEL1, DLAT, TMEM158, GMNN, CD24, SH3TC2, IDI1, HKDC1, ERG, ZNF639,
MAP7D3, TIMELESS, DIAPH3, IGF2BP1, GLUL, HAUS1, PIP5K1A, DEK, MYH9, DHFR, NUDT19, MMD2, BUB1, SPARCL1, PACSIN3, BCAR1, RPL22L1, CPED1, TRABD2B, SPARC, ATG3, LRIG1, AP3M2, WDR77, WAPL,
ADAT2, VRK1, CHAMP1, IMPDH2, PPP3CA, PLK2, SPATS2L, PRC1, TMSB4X, UTP11, GINS4, AURKA, DHDDS, RBM17, NEXN, EFCAB9, IGFBP4, MRPL9, LSM3, ARPP19, ATIC, NUFIP1, KCTD12, EIF4E, AK1,
DNAJC3, TMEM245, RAD21, ACACA, ARHGAP19, LAMB3, ALPK2, CAPZA1, TNFRSF11A, TMEM171, PHC3, CDC6, PRPF3, LRRC58, RAD18, BNIP1, HYI, MLH3, ANP32A, MMS19, SMIM44, OTULINL, AFAP1, ABCE1, SERPINB7,
SNAPC5, HEATR1, ECI2, EIF4G2, SPATA13, EZR, FCF1, LDHB, PRRC2C, ZBTB38, FEZ2, KMT2A, IQCJ-SCHIP1, UBE2N, LNPEP, ANKRD13A, GABBR2, MGLL, SAMD12, MARS2, MAP4, WDR43, RHPN2, FKBP1A, TRIP13,
RBM8A, LETM2, SUPV3L1, KDM1A, NEFL, SRP72, WNT2, SKA2, MCM10, EPB41L3, LARP1, STEAP3, CASP2, METTL16, PARP2, SRSF9, NF2, UTP18, HACD3, P2RX5, SF3B3, ARPC3, KIAA0586, NEDD4L, SGMS1,
CS
